# 3-Methylcholanthrene-12.5 mg/kg in CMC-Rat-Liver-5d

Organism: Rattus norvegicus
Source: Enrichr library DrugMatrix
Set type: genes differentially expressed in rat or human cells and tissues after a compound
Resource: https://ntp.niehs.nih.gov/drugmatrix/

Up-regulated or higher (286):
Abhd14b Abhd2 Acaa1b Acadl Acadvl Acat1 Acox1 Acox2 Acsl4 Adamtsl4 Adh7 Adhfe1 Adi1 Adora3 Adtrp Ahcy Aig1 Ak2 Akr1c14 Akr1d1 Aldh3a2 Aldh6a1 Amacr Ammecr1l Apoa2
Arf4 As3mt Atp5mc3 Atp6ap2 Azgp1 Baat Babam2 Bag3 Banf1 Bnip3l Bpnt1 Btf3 C13h1orf115 C1qb C1qbp C2 C4bpa Cavin3 Cbs Ccdc47 Cd14 Cd1d1 Cd302 Cd53 Cdo1
Ces1e Cfi Chmp5 Ciapin1 Clp1 Cltc Clu Cmpk1 Cnot8 Cnppd1 Cox19 Cp Cpt1a Cpt2 Creg1 Crot Ctla2a Ctsf Ctsl Cul3 Cyb5a Cyp1a1 Cyp1a2 Cyp2a2 Cyp2c6
Cyp2e1 Cyp3a23-3a1 Cyp8b1 Decr1 Degs1 Depp1 Dnaja2 Dnajb9 Dpyd Ednra Eef1b2 Efr3a Ehhadh Eif4a1 Eif5 Emc2 Emc3 Enpp2 Ephx2 Esd Etf1 F5 Fbxo9 Fetub Fmo3
Fmo5 G0s2 G6pc1 Gc Glul Glyatl2 Gne Gpat4 Gsta3 Gstt3 Guk1 Gys2 Hacl1 Hadh Hadhb Hbs1l Hikeshi Hmga2 Hp Hprt1 Hrg Hsd17b12 Hspa8 Hspb8 Iah1
Ibsp Il6st Ipo7 Irf9 Isca2 Itih4 Jagn1 Kgd4 Pnp Klkb1 Lage3 Lamp1 Larp4b Lcat Lgals8 LOC120102456 LOC679725 Ltn1 Lyplal1 Man1a1 Map2k5 Marchf6 Mat1a Mat2b Mmp2
Mrpl30 Mrpl43 Mrps18b Mrps33 Mst1 Mtarc1 Mtch2 Mterf4 Myo1b Napa Ndfip1 Ndufb5 Nipsnap3a Nit1 Nob1 Nploc4 Npm1 Nptxr Nr1i2 Nrbp2 Nudt4 Nudt7 Oas1k Osgin1 Pacc1
Pah Pbld1 Pccb Pdia5 Pecr Pex11a Pfkfb1 Pgrmc1 Plaa Plac8 Plpbp Pnpla2 Pole4 Pon1 Pon2 Popdc2 Ppcs Ppif Ppp1cb Ppp4r3a Prlr Prph Prps1 Psma1 Psma4
Psmb3 Psmb7 Psmc1 Psmc2 Psmc4 Psmd3 Psmd6 Psme1 Psme4 Ptpn11 Pxmp2 Rab11a Rab17 Rab5if Rab6a Rapgef4 Rbbp7 Rbis Rdh16 Retsat Rexo4 RGD1309362 RGD1563521 RGD1564906 Rhot1
Rmnd5a Rnf103 Rnf19a Rpl10a Rpsa RT1-Da Sar1b Sars1 Sc5d Sdc2 Sdcbp Sds Sec11a Selenop Sephs2 Serp1 Serpina3m Serpind1 Sert1 Slc17a5 Slc25a30 Slc27a2 Slc40a1 Slc4a4 Slco1a1
Smim14 Smim7 Smpdl3a Snw1 Srsf5 Ssna1 Stat3 Stmp1 Sts Sult1e1 Sult2a1 Dst Sypl1 Tacr1 Tcp1 Tcp11l2 Timm8a1 Tmem135 Tmem14c Tmem38b Tmt1a Tomm22 Tprg1l Ttc1 Txnip
Ube2b Ugdh UGT1A6 Uso1 Usp14 Usp18 Uxt Vdac2 Wbp2 Zfand6 Zfx

Down-regulated or lower (314):
Slc38a2, Bsg, Phb2, Mvk, Dio1, Mbl1, Ltbp4, Pdia4, Vkorc1, Upb1, Tsc22d1, Stmn1, Hnrnpm, Carhsp1, Ndufb8, Gls2, Hoga1, Adh4, Sdhb, Slc22a18, Acaa2, Proc, Cdc42, Cyp7a1, Hao2,
Rpl12, Cpq, Sigmar1, Gamt, Ppa1, Emc10, Perp, Tpt1, Vtn, Gstm1, Tsku, Pigr, Fasn, Fads2, Tmbim6, Akr7a3, Cth, Txn1, Nt5e, Haao, Copz1, Xpo7, Cfl1, Idi1, Prdx1,
Sod1, Dhrs3, Fh, Fth1, Abcc6, Rpl23, Srd5a1, Macrod1, Gnb1, Prelid1, Dnpep, Ugt2b15, Atp5f1a, Apoe, Tcea3, Luc7l2, Ninj1, Ndufa5, Hspa5, Tram1, Spp2, Ldhal1, Mdh2, Rps15, Ppdpf,
Slc19a2, Pyroxd2, Gclc, Ldha, Rps19, Fahd2a, Dab2ip, Gjb1, Smpd1, Rnls, Gbe1, RGD1565157, Grhpr, Fabp1, Hacd2, Cyp4f6, Gldc, Cox5a, Ndufb7, Ctsc, Dmgdh, Tm4sf4, Acsl3, Mtarc2, Glod5,
Furin, Ang, Prodh2, Nit2, Isca1, Alb, Slpi, Cyp2f4, Anpep, Aifm1, Yipf1, Tmem50a, Ca3, Myh9, Hnrnpk, Cyp2c22, Hhex, Acly, Gckr, Apcs, Nsdhl, Comt, Stt3b, Erp29, Inmt,
Mrps5, Pmvk, Crem, Gars1, Gchfr, Notch2, Aox1, Ugp2, Kynu, Hmgcs1, Use1, Shmt2, Cox7b, Nherf1, Atp5po, Diaph1, Tmem97, Sparc, Ndel1, Acy1, Prdx4, Samm50, Msmo1, Rpl6, Serpina3n,
Slco2b1, Ca5a, Abat, Lamtor2, Rcbtb2, Calm3, Nrep, SULT1C1, Fdft1, Pgap6, Mrfap1, Abcb11, Cpb2, Ssr2, Atp5mf, Rpl29, Mpst, RGD1561181, Rps10, Rps17, Fbxw5, Dnajc3, Bri3, Slc10a1, Bckdhb,
Fads1, Plg, Enpp3, Slc16a1, LOC685548, Reep6, Sec11c, Acss2, Arap1, Rack1, Ndufv2, Cope, Ubl3, Fbp1, Stard10, C3, Asgr1, Agxt2, Pemt, Tmed9, Sulf2, Atp5mc1, Ei24, Lipc, Maob,
Ndufa3, Gk, Apoc1, Ehd1, Ftcd, Cldn3, Rbp1, HSD3B, Alad, Mgat4b, Cxcl12, Oaf, Tgm2, Macroh2a1, Calm2, Cyp2c11, Otc, Rps11, Rpl32, Irf2bpl, Ephx1, Stac3, Dynll2, P4hb, Avpr1a,
Rarres2, Mif, Enc1, Znrf1, Rpl10, Dhtkd1, Sult1a1, Tmem53, Cdh1, Slc34a2, Dgat2, Cops6, F10, Wbp1l, Akap17a, Mgmt, Pttg1ip, Tmem176a, Atp5pb, Rdh7, Gnmt, Uqcrh, Csrp1, Mrps16, Echdc2,
Psmb9, Havcr1, Ndufaf8, Mvd, Selenbp1, Acta2, Enpp1, Sod2, Urah, Pck1, Apoa1, Pdlim1, Mgst1, Dcxr, Nlgn2, Arhgef19, Ebpl, Nipsnap1, Ebp, Bkgd, Mrps35, Rida, Rps8, Eef2, Wfdc2,
Ethe1, Slc25a10, Itih3, Hmgn1, Serpina10, Zfp36l1, Gclm, Ankrd13c, Acsl1, Slc22a1, Ppp1r3c, Suclg1, Tgoln2, C5l1, Pitpnb, Ndufs2, Gucy1b2, Selenow, Pts, Khk, Gsta2, Akr1a1, St3gal6, Dlc1, Slc22a7,
Nme2, Tst, Pnrc1, Ddc, Tagln2, Herpud1, LOC120101643, Sumo3, Insig2, Col18a1, Phlda3, Serpina3c, Gck, C4bpb
